Organism: Mus musculus
Source: Enrichr library Ligand Perturbations from GEO
Set type: genes differentially expressed after treatment with a ligand
Resource: http://www.ncbi.nlm.nih.gov/geo/

Up-regulated or higher (374):
Rab5if, 2310022B05Rik, Trir, 2510039O18Rik, Resf1, 4833439L19Rik, A430005L14Rik, Ackr3, Actg1, Actr10, Actr3, Adamts1, Adamts4, Adh1, Adm, Aebp1, Ahsa1, Akr1c14, Akt1, Aldh1a2, Aldoa, Anp32b, Aqp5, Aqp8, Arc,
Arhgef17, Arl4c, Atf3, Atf4, Atf5, Atp1a1, Atp5f1b, Atp5mc3, Atxn2l, Bag5, Bcar1, Bcat1, Bccip, Bcl6, Bhlhe40, Brd2, Bst2, Btg2, C1qbp, Cactin, Cacybp, Caskin2, Cc2d1a, Ccdc85b, Ccdc86,
Ccn1, Cct7, Cdc42ep1, Cebpb, Cebpd, Chmp4b, Chsy1, Ckap4, Ckb, Cldn7, Cluh, Cnbp, Cnn1, Cnn2, Col6a4, Cox5a, Cox6a1, Creld2, Crispld2, Csnk1a1, Csnk1d, Csrp1, Ctps1, Ctr9, Ctsb,
Cycs, D430019H16Rik, D630039A03Rik, Dab2ip, Dctn6, Ddx17, Ddx5, Ddx54, Dennd2a, Dhx30, Dio2, Dio3, Dnaja1, Dnajb1, Dnttip2, Dohh, Dok7, Dusp1, Dusp2, Dusp6, Dynll1, Efnb1, Egr1, Eif1, Eif2s2,
Eif3b, Eif3g, Eif3j1, Eif3l, Eif4a1, Eif4h, Erdr1x, Erf, Erh, Errfi1, Ets2, Eva1a, Exosc6, Ezr, F3, Fam20c, Fbl, Fbln2, Fbxo31, Fermt2, Fkbp4, Fos, Fpgs, Gadd45a, Gadd45g,
Gas6, Gdf15, Zfp469, Gnl2, Gpatch4, Gps1, Gpsm1, Gpx1, Greb1, Gsn, H2ax, H3f3b, Hacd3, Hba-a1, Hba-a2, Hbb-bt, Hbegf, Herpud1, Hey1, H3c14, Hmga1, Hnrnpab, Hnrnpf, Hnrnph1, Hnrnpk,
Hnrnpm, Hnrnpu, Hrh1, Hsd17b11, Hsp90aa1, Hspa5, Hspa8, Hspa9, Hspd1, Hsph1, Htra1, Htra3, Hyal2, Id1, Ier2, Ier3, Ier5, Il11ra1, Il17ra, Il4ra, Inhbb, Irag1, Isyna1, Itgb3, Itgb5,
Jdp2, Jph2, Jun, Junb, Jund, Klf2, Klf4, Klk1b5, Krt7, Krt83, Krt85, Krt86, Lamb1, Lamtor3, Limd1, Litaf, Lmna, Lrrc58, Lsr, Ltbr, Lzts2, Mad2l1, Maff, Magoh, Map1lc3b,
Map2k1, Map7d1, Mapkapk2, Mat2a, Mcl1, Mdh2, Med10, Mesd, Midn, Mknk2, Mnt, Mogs, Morf4l2, Mrfap1, Mrpl20, Mrpl43, Mtch1, Myh9, Myl12b, Myl6, N4bp3, Ncor2, Nectin1, Nfe2l1, Nfil3,
Nfkbia, Ngdn, Ngfr, Nhp2, Nifk, Nip7, Nme2, Nop2, Nop56, Nop58, Nr4a1, Nrip1, Nrtn, Nucleolin, Nudc, Nxph3, Oaz1, Odc1, Ogn, P2ry14, P4ha2, Pacsin3, Padi1, Palld, Pakap,
Pcbp1, Pcna, Pcp4l1, Pdgfrb, Pdrg1, Pdxk, Perp, Pgam1, Pgf, Phc2, Phf10, Phf23, Phlda1, Pim3, Plcd1, Plekhg3, Plet1, Plk2, Plpp3, Pno1, Pnp, Polr2l, Polr2m, Ppan, Ppid,
Ppp1r14a, Ppp1r14b, Ppp1r15a, Ppp2r2d, Pprc1, Pptc7, Prelid3b, Prmt1, Prrx2, Psmb6, Psmd3, Ptpn1, Purb, Ralb, Raly, Ramp3, Ran, Rasd1, Rasl2-9, Rassf1, Rbmxl1, Rheb, Rhoc, Rhou, Rnf114,
Rrs1, Rybp, Saraf, Sart3, Scyl1, Selenok, Serpinh1, Sertad1, Setd2, Sf3a3, Sfpq, Sh3pxd2a, Slc12a4, Slc25a5, Slc35b1, Slc39a7, Smoc1, Snrk, Snx5, Socs1, Socs3, Sphk1, Spon2, Srf, Srgn,
Srm, Srrm2, Srsf2, Ss18, Stat3, Sumo1, Tbc1d10b, Tesk1, Timm10, Timm8a1, Timp3, Tiparp, Tlnrd1, Tm4sf1, Tmcc3, Tmed9, Tmem11, Tmem119, Tmem200a, Tnfrsf12a, Tns1, Tpm4, Tra2a, Trip6, Tsen54,
Tuba1c, Tubb2a, Tubb6, Twist2, Txndc17, Txnrd1, U2af1, Ubb, Ubc, Ube2s, Ubtf, Unc45a, Utp3, Vapa, Vegfa, Vps37b, Wdr1, Wdr46, Wfs1, Wnt4, Wwc2, Zbtb35, Zfpm1, Zyx

Down-regulated or lower (226):
Snhg20, Rab7b, Acbd4, Acot1, Acot13, Adipoq, Ak3, Anapc13, Antkmt, Anxa1, Apcdd1, Apoe, Aqp1, Arhgef25, Atp5f1c, Atp5mg, Atp5pf, BC048679, Bok, Btg1, Grcc10, C3, Casp2, Casp4, Cavin2,
Cbr3, Ccdc80, CCL21C, Cd83, Cfd, Cidec, Cirbp, Cldn5, Cnppd1, Col1a1, Col1a2, Col3a1, Cox17, Cox4i1, Cox6c, Csrp2, Cst3, Ctdsp2, Ctsd, Ctsh, Ctsl, Ctss, Cys1, Dbi, Dbp,
Dcn, Dusp26, Dynlt1b, Echdc2, Eci2, Eef1a1, Eeig2, Efemp1, Eif3h, Fabp4, Fasn, Fau, Fbxo32, Fhl1, Fth1, Fxyd4, Fxyd6, Fzd1, Gabarapl1, Galnt15, Gm13777, Gm6607, Gng11, Grb7, Grn,
Gstm1, Gstm3, Gsto1, H1f10, H1f2, H2-K1, H2-Q2, H2-Q7, H2-T23, H2az2, Haus4, Hdac5, Hoxa10, Hoxa11, Hyi, Ifi27, Ifitm1, Ifitm3, Ifngr1, Igfbp6, Igfbp7, Inmt, Itm2b, Kank3, Kcnj8,
Krt18, Krtap4-6, Lars2, Ldhb, Lrrc17, Ltbp4, Lum, Lyz1, Lyz2, Marcks, Meis2, Mfge8, Mgp, Mgst1, Mical1, Mmp11, mt-Nd4l, MARC2, Myh11, Nbl1, Ndrg1, Ndufa13, Ndufb11, Ndufc2, Nenf,
Nod1, Nupr1, Oxct1, Pagr1a, Pamr1, Pbxip1, Pcp4, Pdlim3, Gpi1, Plekho1, Plekhs1, Plin2, Plin3, Pls3, Pmp22, Ppic, Psap, Rabac1, Rack1, Ramp2, Rarres2, Rgma, Rgs2, Rin2, Rpl10,
Rpl12, Rpl13a, Rpl17, Rpl18a, Rpl19, Rpl22, Rpl22l1, Rpl23, Rpl23a, Rpl26, Rpl3, Rpl30, Rpl32, Rpl34, Rpl35, Rpl36, Rpl36a, Rpl37a, Rpl38, Rpl39, Rpl41, Rpl5, Rpl6, Rpl7, Rpl9,
Rps10, Rps11, Rps14, Rps15a, Rps16, Rps17, Rps18, Rps20, Rps21, Rps24, Rps25, Rps27, Rps27a, Rps28, Rps29, Rps3, Rps3a1, Rps4x, Rps5, Rps7, Rps8, Rps9, Rspo1, Rsrp1, S100a10,
Scd1, Selenbp1, Selenbp2, Selenop, Sesn1, Slc39a4, Snhg18, Sox4, Sparcl1, Tagln, Taldo1, Tgfbi, Thra, Thrsp, Timp2, Tmem140, Tmsb4x, Tomm7, Tpt1, Tspan4, Txnip, Uba52, Ubald2, Vim, Wfdc2,
Zfp503

Set: estradiol_mouse_uterus_GSE56423_ligand:92
Study: GSE56423
